KISS1 siRNA 48 hrs GSE53668 mcf7:290
Homo sapiens, Enrichr library MCF7 Perturbations from GEO

Study: GSE53668
Set type: genes differentially expressed in MCF7 cells after a perturbation
Resource: http://www.ncbi.nlm.nih.gov/geo/

Up-regulated or higher (246):
OST4, ATP5PF, PFN1, TMBIM4, RPL39, NUCKS1, H2AC6, NDUFA3, RPL7A, TPM1, CCNB1, PSMD10, RPS9, TMEM106C, MRPS28, GNG5, NPC2, LAPTM4A, TMSB4X, FTH1P5, TMSB10, PGAM1, SNRPD2, FIS1, ISCU,
COPS5, TMEM183BP, HINT2, LOC728825, CMC1, SPAG7, GABARAP, TALDO1, OAZ1, UBE2S, EEF2, FBP1, CD24, PARD6B, SDHAP1, IER2, DPM1, RPS16, NDUFB5, B2M, PKIB, CDKN1B, BCAS3, ACTL6A, RPL27,
DDR1, CLIC3, H2AZ1, TRMT112, LGALS1, RPL30, CDK4, FTH1, TYMS, MRFAP1, RBBP7, PPIF, CERS2, MSMO1, RHOC, EDF1, ATP5MF, RPS20, UBC, PRKAR1A, ORC6, NIPSNAP3A, ATRAID, RXRA, POLR2J,
PRDX2, MZT2A, ABRACL, AMZ2, DCTN3, MARCKSL1, COX7C, NDUFB11, RNASEK, PFDN5, GABARAPL2, STUB1, H2BC12, MYL12A, MRPL53, TSPYL1, BRK1, TMA7, TUBD1, SUMO4, CKS2, ARL6IP1, LPCAT1, KPNA2, AP2S1,
NPY1R, MT-CO3, TMEM205, SHCBP1, ACTB, ARPC3, TXN, ARPC1B, LTAP1, MT-ND3, H2BC9, THOC7, GPX4, ELOC, SFN, TUBA1A, BEX3, CHCHD2, DYNLL1, WAC-AS1, PRDX5, HMCN1, CD63, RPS25, MT-ATP6,
DCAF6, TOMM7, FAU, LMNB1, ATP5ME, C2orf69, H3P6, RPS26, PTMA, PTMAP5, PRR11, CDIPT, FTL, INSIG1, BAG3, NDUFS6, C12orf57, TAX1BP3, TMEM14A, TOB1, PEBP1, SMIM26, ANAPC11, ANXA3, TMBIM6,
EFHD1, TBC1D9, ARMCX1, DYNC2I2, NDUFS8, SSR4, RHOA, IRS1, NACA4P, KRT8, RACGAP1, IFITM3, NDUFA1, HSBP1, MT-ND4, ATP5MC3, COX5B, HMGN2, TMEM150C, WDR82, USP32P2, HNRNPA3, RPS13, KRT19, HSPA8,
NEURL1B, RPA3, CUTA, UCP2, HMGB2, PCBP1, MORF4L1, UGCG, NEDD8, H2AC19, H2BC5, RPS27A, UBB, NICOL1, COX7A2, DBI, RPL29, ATP6V1F, VAMP8, SPIN1, DENND6A, RPL36, ERP29, ACTN1, KDELR2,
PAPSS2, H2BC12L, TCF25, NPTN, CSTB, SERF2, DSTN, MRPL33, NAA50, ANXA5, ACTR10, CBX1, SULF2, RHPN2, PCNA, SNRPF, UBL5, HIGD2A, ALDH9A1, SUMO2, ANXA2P2, S100A11, PDZD11, NAA38, RAD21,
MORF4, ZDHHC7, ZNF367, SRP14, ADI1, GTF2IP1, TMEM14C, UBE2C, MIF, TPRG1L, BASP1, TRMT5, MEA1, MDH2, NFKBIA, LAMTOR5, TMEM14B, CIAO2A, ATP6V0E1, SEC61G, COX6A1

Down-regulated or lower (354):
ABCE1, ACLY, ACSL3, ACTG1, ACTR2, ACTR3, ADAR, ADRM1, AGR2, AGR3, AHSA1, ALCAM, ANKRD27, ANLN, ANP32A, ARF4, ARHGAP12, ARMC1, ARPC1A, ASNSD1, ATIC, ATOSA, ATP5MK, BANF1, BAZ1A,
BCAS2, BMI1, BMS1, BRIP1, BTBD1, BZW1, C6orf120, CA2, CALM2, CAP1, CAPZA1, CBX3, CCDC47, CCDC59, CCNG1, CCT2, CCT4, CCT6A, CDC26, CDC42SE1, CDH1, CDK2AP1, CDK7, CEBPB, CEBPZ,
CEP55, CHMP2B, CHURC1, CKS1B, CLTA, COMMD8, COPB1, COPG1, COPS2, CTNNA1, CYCS, DARS1, DDX1, DDX18, DDX21, DEK, DHX15, DHX36, DKC1, DLGAP5, DNAJA1, DNAJC1, DNAJC2, DYNLT3, EBNA1BP2,
EEIG2, EIF2A, EIF2S1, EIF2S2, EIF2S3, EIF3A, EIF3E, EIF3H, EIF3M, EIF5, EMG1, ENO1, ENOPH1, EPRS1, EPS8, ERRFI1, ETF1, ETFA, FABP5, FEN1, FTSJ3, GALNT7, GARS1, GAS5, GCH1,
GDF15, GDI2, GINS1, GLO1, GNAI3, GNG10, GNL3, GPRC5A, GSKIP, H2AJ, HACD2, HARS1, HAT1, HDAC2, HIF1A, HNRNPA1, HNRNPAB, HSP90AA1, HSP90AB1, HSP90B1, HSPA1A, HSPA1B, HSPA5, HSPD1, HSPE1,
HSPH1, IARS1, ID1, IDI1, IER3, IFRD1, IGFBP2, INTS13, IQGAP1, IRAK1, ITGAV, JTB, JUND, KARS1, KIF5B, KTN1, LAMTOR1, LDHA, LRRC47, LUZP6, LXN, MAGED1, MAL2, MALAT1, MAPK6,
MATR3, METAP2, METTL5, MFSD1, MGP, MMADHC, MPHOSPH10, MREG, MRPL1, MRPL32, MRPL42, MRPL46, MRPL9, MRPS23, MRPS24, MTCH1, MTIF2, MYC, NACA, NARS1, NBN, NBPF10, NBPF14, NBPF9, NCBP2AS2,
NDUFAB1, NDUFB3, NEK7, NET1, NGRN, NIFK, NMD3, NME1, NOL11, NOLC1, NOP58, NPM1, NQO1, NRCAM, NRIP1, NSA2, NT5C3A, NUCLEOLIN, NUP107, NUTF2, OAT, ODC1, OLA1, P4HB, PAICS,
PANK3, PDCD10, PFN2, PHB2, PKM, PLEKHF2, PLOD2, PLS1, PMEPA1, POLR2G, POMP, PPIC, PPIL3, PPP1R12A, PPP6C, PRELID3B, PRKCI, PRPF40A, PRRC2C, PSMA4, PSMC1, PSMC6, PSMD1, PSMD11, PSMD12,
PSMD14, PTDSS1, PTPN11, PTPRK, PTTG1IP, RAB1A, RAB5A, RACK1, RARS1, RASEF, RASSF3, RBM25, RDX, RND3, RNF149, RPF2, RPL11, RPL13AP6, RPL19, RPL22L1, RPL26, RPL6, RPLP0, RPN1, RPN2,
RPP21, RPP40, RPS23, RPS24, RPS4X, RPS6, RPS6KB1, RPSA, RRM2, RSL24D1, RTRAF, S100P, SACK1B, SBDS, SDHAF2, SEC11A, SEC13, SELENOF, SELENOH, SEM1, SEMA3C, SEPHS2, SERP1, SET, SETP4,
SFXN2, SH3BGRL, SLC1A5, SLC25A32, SLC25A6, SLC38A1, SLC39A6, SLC6A14, SLIRP, SMC4, SMIM15, SNHG1, SNHG16, SNHG32, SNHG8, SNRNP27, SNRPB2, SNX3, SPCS1, SRP19, SRSF7, SSB, STARD10, STIP1, SUB1,
SUCO, SUMF2, SUMO1, SYAP1, SYNCRIP, SYNGR2, SYTL2, TAF7, TATDN1, TAX1BP1, TBCA, TFF1, TFRC, THAP12, THOC2, TIMCC, TM9SF2, TMEM123, TMEM126A, TMEM167B, TMEM38B, TMEM64, TMX1, TOMM20, TOMM5,
TOMM6, TPD52L2, TPR, TTC3, TWSG1, TXNDC12, TXNRD1, UBE2E1, UBE2Q2, UBL3, UBQLN1, UBXN4, UGP2, USP1, UTP4, UXT, VAMP7, VBP1, VPS26A, YTHDF1, YWHAB, YWHAZ, ZBTB41, ZC3H15, ZFAS1,
ZMPSTE24, ZNF146, ZNG1A, ZWILCH
